Gene set: CPC013 VCAP 24H-s1148-10.0
Species: Homo sapiens
Database: Enrichr library LINCS L1000 Chem Pert
Set type: genes differentially expressed after treatment with a drug or compound
Resource: https://clue.io/

Up-regulated or higher (49):
ACSL5 ACTL8 ADGRB3 AKT3 ALDH6A1 APAF1 APOC4 ASB1 ASGR2 ATP6V0A2 CCL18 CD47 CD84 CDHR1 CELF2 CHIC2 CHKA COL5A1 CROCC CSNK1G1 CYP2D6 DAG1 DAXX DEGS1 DLK2
EGFR ELMO1 ESRRA EVA1B FERMT2 GABRA4 GPR25 GRK3 HNRNPH2 HROB LINC01565 LYRM1 NTRK2 OXCT1 PHGDH PIGB PIK3R3 PSME2 RETREG2 STAT5B TFDP1 TIMM17B ZC2HC1C ZNF862

Down-regulated or lower (53):
HTR5A ATP2B1 TAX1BP1 IPO7 UCP3 DMWD PATJ PLXNB2 SFI1 ZNF132 LPCAT4 PPP2R5B TMEM106C CLDN15 HSPA1L ZRSR2 DCAF11 LAMA2 MBNL1 HSPG2 EPOR ITGA5 DTNA C1orf35 KRT19P2
NRP1 ERG APBA1 SLC30A3 PPP4C ARHGAP19 NPM1 ARIH1 CAPG ADAMTS8 NPHS1 TAF1D PRKCI HAVCR1 BMP10 RENBP NRG1 PLPP1 CYP51A1 DPYSL4 SLC14A2 ARHGEF18 DIMT1 TBX10 C6orf62
ATP6V0E1 DICER1 IFNGR1
